Gene list: PLPP2
Organism: Homo sapiens
Source: Harmonizome dataset CM4AI KOLF21J CRISPRi Gene Perturbation Atlas
Set type: gene perturbation
Association: gene-gene perturbation associations by differential expression of gene A following perturbation of gene B
Measurement: gene expression by RNA-seq
phospholipid phosphatase 2 (NCBI Entrez Gene Database, 8612)

Increased expression (227):
MEP1A, SLC5A7, WDR87, TRH, IGFL4, IL22RA1, PRICKLE4, PRSS41, GLYAT, OSGIN1, ALB, CFAP74, LY86, ACR, TAS2R3, NRN1, HNF4A, GPR6, OR5P3, TMPRSS11F, FAM187B, CD6, CASP4, AZGP1, ADTRP,
NUGGC, PBOV1, GPR26, TAL2, TRPV6, NOTUM, ARPP21, CPB1, ADAT3, FABP2, RSPO1, XCL1, OSR2, CCDC68, WT1, HBA1, FOXR1, MBD3L3, PAX7, HSD3B2, DMRTC1B, S100A9, FAM90A24, MSANTD5, TBXT,
MYOCOS, LTB4R2, FRG2C, SPRR2A, SLC2A2, RSPH4A, CYP2C9, CATSPERZ, CBY2, CFAP276, CIMIP4, SPEGNB, SPMIP3, H2BK1, ZNF593OS, ACP7, SERTM2, MINDY4B, CLEC20A, ADRB3, WDR64, LY6K, CD79A, LOC124901449, TNFRSF17,
NXPE1, MAGEB4, C5orf52, ARL5C, OAS1, CAPN14, C1orf162, TBX3, KCNT1, UGT2B7, ZNF705D, DYNLRB2, ABCA8, GATA3, ALG10B, TSPO2, SBSN, SPDYC, CES1, SPINK14, LY6G6C, HPGDS, BTNL9, FAM163A, KLF2,
CAMK2B, HOXD3, SPATA4, SARM1, CTAGE15, ITGBL1, IL10RA, LRRC74A, GLT6D1, STK16, SLITRK1, HSF4, PHOSPHO1, SLC25A52, DRD2, C2CD4A, LRRC25, TSPAN19, SERPINB8, LRRN4, CNGB1, SMPD1, C22orf31, GOLGA8M, CA5A,
TAGAP, ABCA10, C6orf15, RGCC, THBD, P2RX3, CATIP, KLK3, PABPN1L, ATP6V0D2, FCAR, MPP4, IL2RB, TAS2R10, AMPD1, MROH2A, ICAM2, RASSF6, ISLR2, CLCN1, PRG2, CD34, SPACA5, DHRS2, ZAP70,
NMUR1, GPRC5D, KIAA1755, ST18, GPR101, SLX1B, CSP2, ZDHHC1, SMTNL1, FLI1, PRR4, PACS2, ZNF266, ZNF875, P3H2, SOX7, TCAIM, APP-DT, FYN, GFRA2, FAM43B, RPL7L1, ELP1, CUL1, MPV17L2,
ITCH, TMBIM1, ADGRG6, CATSPERT, BBS5, CDC37, PRUNE2, ATXN2L, SHCBP1, CC2D2B, SPINK9, NPHP4, PI15, SDR39U1, COA3, BET1, TRPS1, FAM174B, STAT5A, C1orf159, PRRC2B, LOC112694756, AHSG, AGA-DT, ABLIM3,
DCST1, SLBP, TCEA3, ST8SIA6, GFRA3, TSKS, WDPCP, CPVL, USP33, TMEM101, ZNF425, BTN3A1, PLBD2, AP1AR, ADAMTS10, CLN5, SPDYE10, SENP5, BOK, SVIL, GRIA4, BRD7, TMEM114, ZNF418, IER5L,
NAP1L4, TPCN1

Decreased expression (122):
- FAM91A1 (family with sequence similarity 91 member A1)
- SERPINF2 (serpin family F member 2)
- FRS3 (fibroblast growth factor receptor substrate 3)
- MAPK12 (mitogen-activated protein kinase 12)
- SH2D7 (SH2 domain containing 7)
- DNAI2 (dynein axonemal intermediate chain 2)
- FANCL (FA complementation group L)
- SEL1L2 (SEL1L2 adaptor subunit of SYVN1 ubiquitin ligase)
- TNFSF13 (TNF superfamily member 13)
- CAGE1 (cancer antigen 1)
- OR2AG2 (olfactory receptor family 2 subfamily AG member 2)
- POSTN (periostin)
- BAAT (bile acid-CoA:amino acid N-acyltransferase)
- IRX5 (iroquois homeobox 5)
- PRSS51 (serine protease 51)
- PRSS36 (serine protease 36)
- CSNK2A3 (casein kinase 2 alpha 3)
- PIK3C2G (phosphatidylinositol-4-phosphate 3-kinase catalytic subunit type 2 gamma)
- OXT (oxytocin/neurophysin I prepropeptide)
- SP100 (SP100 nuclear body protein)
- PTGS1 (prostaglandin-endoperoxide synthase 1)
- GPR179 (G protein-coupled receptor 179)
- TPPP2 (tubulin polymerization promoting protein family member 2)
- SCNN1D (sodium channel epithelial 1 subunit delta)
- ACTL10 (actin like 10)
- CHCT1 (CHD1 helical C-terminal domain containing 1)
- GOLGA6L4 (golgin A6 family like 4)
- C20orf144 (chromosome 20 open reading frame 144)
- LRRC73 (leucine rich repeat containing 73)
- ATP5MGL (ATP synthase membrane subunit g like)
- SIX6 (SIX homeobox 6)
- LURAP1L (leucine rich adaptor protein 1 like)
- GALNTL5 (polypeptide N-acetylgalactosaminyltransferase like 5)
- SSTR1 (somatostatin receptor 1)
- WFDC1 (WAP four-disulfide core domain 1)
- SMIM17 (small integral membrane protein 17)
- SULF1 (sulfatase 1)
- STARD5 (StAR related lipid transfer domain containing 5)
- RAB40A (RAB40A, member RAS oncogene family)
- FZD9 (frizzled class receptor 9)
- TGM2 (transglutaminase 2)
- SAXO4 (stabilizer of axonemal microtubules 4)
- SCML1 (Scm polycomb group protein like 1)
- IGFBP5 (insulin like growth factor binding protein 5)
- JMJD4 (jumonji domain containing 4)
- BRF2 (BRF2 general transcription factor IIIB subunit)
- KAT2B (lysine acetyltransferase 2B)
- GINS1 (GINS complex subunit 1)
- WDR19 (WD repeat domain 19)
- FERMT3 (FERM domain containing kindlin 3)
- CCDC183 (coiled-coil domain containing 183)
- SLC46A1 (solute carrier family 46 member 1)
- PLPP2 (phospholipid phosphatase 2)
- KPNA1 (karyopherin subunit alpha 1)
- MED1 (mediator complex subunit 1)
- SRGAP2 (SLIT-ROBO Rho GTPase activating protein 2)
- GPAT3 (glycerol-3-phosphate acyltransferase 3)
- IGSF10 (immunoglobulin superfamily member 10)
- LOC124902694 (uncharacterized LOC124902694)
- MSC (musculin)
- SPINK1 (serine peptidase inhibitor Kazal type 1)
- CACNA1I (calcium voltage-gated channel subunit alpha1 I)
- ACSL6 (acyl-CoA synthetase long chain family member 6)
- KMT5B (lysine methyltransferase 5B)
- CDC14A (cell division cycle 14A)
- ZXDC (ZXD family zinc finger C)
- SLC4A9 (solute carrier family 4 member 9)
- VASN (vasorin)
- TBC1D8B (TBC1 domain family member 8B)
- OVOL1 (ovo like transcriptional repressor 1)
- OR2A42 (olfactory receptor family 2 subfamily A member 42)
- EPHB3 (EPH receptor B3)
- IL6R (interleukin 6 receptor)
- PRPF6 (pre-mRNA processing factor 6)
- EFCAB10 (EF-hand calcium binding domain 10)
- C17orf75 (chromosome 17 open reading frame 75)
- NMRK1 (nicotinamide riboside kinase 1)
- MRPL35 (mitochondrial ribosomal protein L35)
- TP53BP1 (tumor protein p53 binding protein 1)
- GOLGA2 (golgin A2)
- ZNF362 (zinc finger protein 362)
- DRD3 (dopamine receptor D3)
- ART5 (ADP-ribosyltransferase 5)
- C5orf58 (chromosome 5 open reading frame 58)
- CSE1L (chromosome segregation 1 like)
- PRMT3 (protein arginine methyltransferase 3)
- SLC30A5 (solute carrier family 30 member 5)
- GUCA1B (guanylate cyclase activator 1B)
- DTYMK (deoxythymidylate kinase)
- MASTL (microtubule associated serine/threonine kinase like)
- DCDC2 (doublecortin domain containing 2)
- LCMT1 (leucine carboxyl methyltransferase 1)
- CELF6 (CUGBP Elav-like family member 6)
- PLBD1 (phospholipase B domain containing 1)
- ADM2 (adrenomedullin 2)
- CXCL6 (C-X-C motif chemokine ligand 6)
- CD151 (CD151 molecule (Raph blood group))
- NPIPB13 (nuclear pore complex interacting protein family, member B13)
- HSPH1 (heat shock protein family H (Hsp110) member 1)
- ZFHX3 (zinc finger homeobox 3)
- ANXA11 (annexin A11)
- DENND1A (DENN domain containing 1A)
- CDK9 (cyclin dependent kinase 9)
- NELFCD (negative elongation factor complex member C/D)
- ARHGAP5 (Rho GTPase activating protein 5)
- SPACA9 (sperm acrosome associated 9)
- OR2A25 (olfactory receptor family 2 subfamily A member 25)
- AGBL1 (AGBL carboxypeptidase 1)
- PAQR8 (progestin and adipoQ receptor family member 8)
- ABTB1 (ankyrin repeat and BTB domain containing 1)
- ITK (IL2 inducible T cell kinase)
- ZNF285 (zinc finger protein 285)
- SGF29 (SAGA complex associated factor 29)
- PLEKHH3 (pleckstrin homology, MyTH4 and FERM domain containing H3)
- SEPTIN4 (septin 4)
- SCAF11 (SR-related CTD associated factor 11)
- FAM53B (family with sequence similarity 53 member B)
- CXADR (CXADR cell adhesion molecule)
- MYH11 (myosin heavy chain 11)
- QRFPR (pyroglutamylated RFamide peptide receptor)
- ADIRF (adipogenesis regulatory factor)
- ZFX (zinc finger protein X-linked)
